Silenced gene: BSX
Organism: Homo sapiens
Source: CM4AI KOLF21J CRISPRi Gene Perturbation Atlas, Harmonizome

Up-regulated genes (195):
SCGB3A1, DNAJC8, AVPR2, FABP5, ZAR1, EMC4, KLLN, SLC22A11, HLA-DQA1, NAV2, ETV7, AMTN, TAS1R1, KCNA6, MAL, TRAK2, AQP4, AVL9, FAM9C, DEFB106B, RHOXF2B, RNASE2, CFP, LRRC74B, FFAR2,
GJC2, CCDC83, CLEC4G, TUBA1A, GRM3, CDADC1, IGIP, CDC7, SACK1E, ALKBH6, MEIS2, NPIPA8, LRRC25, ARHGDIB, RNFT2, ATP12A, KCNJ9, ADAM29, ASIC4, WDR27, IL21R, INSM1, MIP, PCDHGC4, C20orf144,
CD6, ITGBL1, TDRD9, ZBTB3, KHDC1L, HMX3, ANGPTL5, OR51A4, ZP1, ZNF726, ABCD2, B4GALNT3, PPP1R3A, FAM3D, FATE1, FABP9, FOXQ1, SLC2A2, NTPCR, VCAN, JAM2, IL17REL, UBE2G2, USH1G, B3GALT2,
AGAP2, EPDR1, CD8B, C4BPA, FBXL22, GATA2, GC, FNIP1, XPNPEP3, BMP3, CYSLTR1, OR51A7, SCN1B, MPP4, CHRNA10, NPPB, ALX4, TTC34, RHEX, UBXN10, LRRN4CL, HES7, EVPLL, FURIN, COQ4,
JAK1, NPW, KRABD4, EXOC3L4, RAD23A, OLIG3, KMO, GPD1, MBNL2, HHLA2, EIF2S3B, ATE1, GALR3, H1-6, C11orf16, C10orf67, KCNH4, TMPRSS6, OR3A1, THTPA, IQCB1, HK3, POTEF, PRICKLE4, TMEM276,
SLC45A1, TM4SF19, PRSS22, GH2, TCP11, PRG2, AAMDC, RGPD3, ZSWIM4, MS4A5, TRIM29, FHL5, SLC35G6, NOTCH2NLB, ARSH, ROM1, CTAGE1, TBX10, MAP4K4, ICAM2, SMPD1, LOC124906892, SCNN1G, AQP8, APOD,
CAPSL, H4C14, GLT6D1, ST6GALNAC1, LURAP1L, ALDH8A1, BSX, ITPKA, PVRIG, CERT1, LMX1A, IL23R, GBP7, KCNK3, BRD10, MRLN, LRIT3, LMX1B, TMEM217, NMBR, ADAD2, PDC, GPR137B, APOL1, NCBP2L,
GML, KIAA1210, CNTNAP4, SLC6A13, GDF10, SPRN, RSPH4A, CMPK2, CST1, UBE2NL, DOCK3, CLCNKA, KLK12, PBOV1, CCDC187, SIGLEC11, SLC46A2, PCDHA7, DERPC, PTX3
